Gene list: N6-Methyladenosine Marking Regulons Erythropoiesis GSE105782 1
Species: Homo sapiens
Database: Enrichr library RNAseq Automatic GEO Signatures Human
Study: GSE105782
Set type: genes differentially expressed between conditions of a GEO RNA-seq study

Up-regulated or higher (250):
CTTNBP2, KLF11, MACC1, JUN, RASGRP3, PPP1R15A, MED18, RHOG, CSF1R, DLGAP3, PDIA4, NFE2, AMPD3, SLC46A1, IL4I1, PLXNA4, DCBLD1, MAP1A, CTSA, TNFRSF1A, IRAG1, HEG1, PARP10, SDF2L1, APOBR,
LIPC, ZNF217, SPATA13, ITPK1, CTSG, CD24, TGM5, RTN1, SMAD3, TLR1, GPR141, XXYLT1, ARHGAP29, SLITRK5, TNFRSF14, BRCA2, CD44, SIGLEC12, ARHGAP31, EPDR1, VPS18, RAPGEF1, HPSE, ABCC1, FDX2,
H1-3, ASB8, ITGB3, SERPINB3, CDH23, ALG9, IGSF10, SRC, MARCHF2, LRRN2, RGS18, MEIS1, AKAP13, FDXACB1, CAPG, KIF21B, MRM1, SNX20, GMIP, CCPG1, SIGLEC6, SLC19A1, DHRS2, SELPLG, RP11-420K14.1,
STAB1, RIN3, MOB3B, CTSD, ANKRD20A11P, GIMAP6, ANKLE1, OAF, TRIM38, MMRN2, SSH2, SMPDL3B, IL10RA, TUBB4A, FBXO42, ADGRG5, DOK3, TP53INP2, NHSL2, HSPA5, CLECL1, LTK, KLF6, HLA-DMA, PRCP,
PLTP, COL2A1, SERPINB1, FAM110A, ARHGAP30, GJA3, PIK3C2B, TSC22D4, ANTXR2, GRIN2D, SNX33, RP11-1319K7.1, TNFAIP3, JCAD, VTN, H1-10, STXBP5, JPH4, ORAI1, SLC38A10, KIAA1217, SOX4, ARAP1, ARHGAP22, KIF19,
PTPRC, FAM53B, PRR5, APOL4, NBPF6, TLR6, GSN, PLXNA1, SCARF1, BCL11A, CD68, CTSL, JAG1, LRFN1, RAB27B, GDF11, FOLR2, RAB11FIP5, DYNLT5, GPAT3, ARNT2, POLRMT, RNPEPL1, RP11-290H9.2, RPS6KC1,
SLC25A20, AEBP1, SELP, MMRN1, TBXAS1, RBM11, EREG, VANGL1, CST3, ENG, CFAP161, PTAFR, HCK, MMP2, ITGA5, CITED2, TEX19, ADGRE5, DOK1, CHPF, PIEZO2, PLEKHA6, ARSA, TMCC2, CCND1,
ICAM2, MID1IP1, CD300C, PLEKHO1, ARHGAP25, PGAP4, GTPBP2, GALNT10, PEAK3, GAB2, FKBP10, WBP1L, PALM2AKAP2, MUC4, GABARAPL1, TSPAN9, DGKG, SLC3A2, BTG1, PCDH12, SARM1, PRDM6, ATP8A2, PTPRJ, FOXL2NB,
PLOD1, PLCB2, LRRC8D, OTUD5, RP11-195E2.2, ENKUR, IL18, DUSP1, SEMA4D, LAYN, C3orf70, CD300A, CTSZ, ANXA1, PLB1, HIP1, DCHS1, ZNF646, CD84, ATP8B4, FOS, ZNF467, PODXL, ITGA6, KALRN,
SLFN12, NGFR, ZBTB7B, PRAME, CLU, CBR1, STING1, CYP2S1, PRF1, NCR3, FLT4, SLC45A3, ITGAX, GPR85, GP1BA, ZFPM1, ADAMTS14, KIAA1549, ILDR2, TPSB2, BCL9L, CCDC141, P2RX5, THY1, TUBB1

Down-regulated or lower (250):
CCNB2, OPA3, CENPO, P2RY11, NCAPG2, FZR1, NDUFA9, CEP20, CCNA2, CENPE, RRM2, ACTN1, ALDOC, BUB1B, CDCA8, ZNF276, CDK5RAP2, GMPS, ACVR2B, SPAG9, NAB2, SMARCB1, HMGN2, AURKA, SELENBP1,
NUSAP1, QARS, PTTG1, MYLK3, SOCS3, IBA57, SRF, USP22, OTUD4, SLC5A3, TET3, CCNF, ZNF275, PLK1, KIF20A, EIF4H, HMGCS1, RHCE, PRC1, H2BC9, NAB1, TACC3, RACGAP1, RPL14, HNRNPH1,
SFPQ, BUB1, AOC3, CNN2, UBE2S, LDLR, EPB42, AKAP8, GYPA, PPP2R3C, FAM171A1, SPAG5, SSRP1, CIT, AKIRIN1, ATXN1, RPL19, KIF4A, TCP1, KIF11, RPL24, RBMX, IPO11, KCNAB1, MIDN,
UVSSA, GTSE1, KIF22, RPS4Y1, DDX3X, URB2, RPL23A, TNFRSF10D, HMGB1, PER2, SMIM10L1, CDKN1A, CDCA3, HMGB2, EGR3, CSF1, KIF15, PCNT, MOB1B, GNL2, SPC25, ATP13A3, HSP90AA1, ARL6IP1, IRF1,
HMMR, DCAF16, PIH1D1, CALM2, PHF19, WDR45B, H3C4, KCTD15, ALDOA, CHML, CDC25B, LYAR, BIRC5, MYH10, STAT1, PCF11, HMGB3, SUMO2, TENT4A, B3GALT6, KIF2C, RBM12, PRR11, TUBA1C, BRPF1,
CAPRIN2, YES1, BNIP3, ILF2, C3orf62, DLGAP5, TLNRD1, NOP58, PPP1R10, CCNB1, PURB, CEP43, BTF3, PFKFB3, JPT1, FOSL1, TOP2A, VAPB, ZNF12, CCL2, TF, INTS6, ARHGAP11A, VSIG2, CELF1,
ETF1, KNSTRN, TOB2, YWHAE, CENPF, FHL2, DUSP5, CH507-42P11.8, SMAD6, IQGAP3, WDR43, MOB3C, DEPDC1, FUBP3, SMURF1, FANCD2, TSPOAP1, NCAPG, KIF14, AURKB, LATS1, BATF2, CBX5, SBNO1, HES1,
BTG2, SMC1A, SPTB, TBC1D5, SRRM2, NEO1, RANBP1, DDX6, WDR20, AIRIM, HP1BP3, ZZZ3, CDC20, NELFE, STMN1, NIPSNAP1, ZNF655, PABPC4, DDX3Y, NIP7, TROAP, UBE2SP2, TMEM132E, ERH, OPA1,
LRRC7, LDHA, ENO1, KLF13, CSE1L, NCAPD2, PPAN, CDCA2, IVNS1ABP, GYPB, TPX2, UBE2C, KIFC1, GAN, GYPE, ACAT2, ABCA4, DHX33, SLC20A1, HMGCR, ALYREF, CEP55, KPNA2, SYNCRIP, CDK1,
NCOA5, NDC80, SMCHD1, KIF23, TWF1, TASOR2, PRG2, CYTH2, PTRH2, NFKBID, ZYX, TATDN2, WDR6, TP53, INCENP, NET1, CBFB, APLNR, TPI1, MORF4L2, PAPPA, RNPS1, ZC3HAV1, ASPM, SPN
